Genes Up-Regulated In Expression In Striatum From 10 Wk HdhQ111 HD Mice GSE19780
Mus musculus, Enrichr library HDSigDB Mouse 2021

Study: GSE19780
Set type: gene signatures collected for Huntington's disease research
Resource: https://www.hdinhd.org/

Genes (225):
Abi2, Adam10, Adar, Adcyap1r1, Ampd2, Anks1b, Ap2b1, Apc, Arf1, Arf3, Arhgef15, Arhgef2, Arid1a, Arpp21, Atm, Atp6v0a1, Atxn2, Atxn7l3b, B3gat1, Baz1b, Bcl11a, Bcl2l1, C1qb, Cacnb1, Cacng2,
Cadm2, Calb1, Caln1, Calr, Camk1d, Camk2a, Camkk2, Cbx5, Cbx6, Ccar1, Cdc37l1, Cdh13, Cdk5r1, Cds2, Celf1, Celf4, Chst11, Cntn1, Coro2b, Cox15, Cpsf6, Cpsf7, Ctnnbip1, Cyth1, Dcaf12,
Dclk1, Dctn5, Dcx, Dkc1, Dlg2, Dlg4, Dnajb6, Dnajc5, Dock7, Dscaml1, Dzip1, Ebf1, Eif4g1, Emsy, Epb41l2, Fads2, Fam168a, Fam20b, Flrt2, Foxp1, Fst, Fus, Gabra4, Gapvd1, Gatad2b,
Gda, Gigyf1, Gpd1, Gpx6, Gria1, Gria2, Gria3, Grm5, Gtpbp2, Hipk2, Hnrnpa1, Hnrnpab, Hnrnpu, Hnrnpul1, Hpca, Hs2st1, Ifnar1, Kalrn, Kantr, Kat2a, Kcnab2, Kcnq1ot1, Kcnq2, Kdm6b, Kif1a,
Kif5a, Kirrel3, Klf13, Klf9, Larp4, Lmbr1, Lrp1, Lrrc4c, Luc7l2, Malat1, Map2, Mapk8ip3, Mapre2, Marcks, Marf1, Mbtd1, Mccc1, Med13l, Meg3, Mgat4b, Mia3, Mrtfb, Mycbp2, Myh9, Myt1l,
Nav1, Ndfip2, Ndufa10, Nedd4l, Nfib, Npepps, Nrip1, Nrxn2, Nrxn3, Nsd2, Nsf, Ntm, Ntrk2, Nucks1, Nufip2, Ogt, Os9, Pabpn1, Pbx1, Pbxip1, Pcsk2, Pde7a, Pex11a, Pex6, Pfdn1,
Phactr1, Phf20l1, Phf21a, Pi4k2a, Pitpnc1, Plpp3, Polb, Ppp6r3, Prrc2c, Pten, Pum1, Pura, R3hdm1, Rab14, Rab27b, Rab40c, Rabgap1, Ralgapa1, Rasal2, Rgs17, Rgs5, Rnf166, Rock1, Rps8, Rusc1,
Scamp5, Scarb1, Scn2a, Sdc4, Senp7, Septin3, Sertad2, Set, Sf3b3, Sfswap, Slc12a5, Slc25a27, Smad4, Snhg11, Sorbs1, Sort1, Spock2, Sppl2a, Srebf2, Srrm2, St3gal2, Strbp, Sv2a, Syt1, Tacc1,
Tanc2, Tango2, Taok1, Tcaf1, Tcf4, Tef, Tenm2, Thrap3, Tnik, Tom1l2, Trim2, Trim41, Trmt1, Tubb2b, Tulp4, Uqcrc2, Usp12, Usp15, Vwa5b2, Wdr26, Wipi2, Yod1, Zcchc7, Zdhhc21, Zzef1
